Gene set: CPC003 PC3 24H-tyrphostin b44, (+) enantiomer-10.0
Species: Homo sapiens
Database: Enrichr library LINCS L1000 Chem Pert
Set type: genes differentially expressed after treatment with a drug or compound
Resource: https://clue.io/

Up-regulated or higher (18):
CASP1, ERC2, HLF, CLCNKB, SGF29, ARHGAP35, AP1M2, CDKN2D, UTP25, CRYGC, PTK2B, GRN, ASGR2, EDA, NFATC3, CCDC81, CRYGB, HSD17B11

Down-regulated or lower (12):
- ALOX5AP (arachidonate 5-lipoxygenase activating protein)
- ANK1 (ankyrin 1)
- ARHGAP33 (Rho GTPase activating protein 33)
- CCL5 (C-C motif chemokine ligand 5)
- CLEC7A (C-type lectin domain containing 7A)
- CNOT7 (CCR4-NOT transcription complex subunit 7)
- CPOX (coproporphyrinogen oxidase)
- EHMT1 (euchromatic histone lysine methyltransferase 1)
- EIF5A (eukaryotic translation initiation factor 5A)
- HAVCR1 (hepatitis A virus cellular receptor 1)
- HBB (hemoglobin subunit beta)
- NOX1 (NADPH oxidase 1)
